# CPC018 A549 24H-sirolimus-10.0

Organism: Homo sapiens
Source: Enrichr library LINCS L1000 Chem Pert
Set type: genes differentially expressed after treatment with a drug or compound
Resource: https://clue.io/

Up-regulated or higher (97):
- FOS (Fos proto-oncogene, AP-1 transcription factor subunit)
- CTSE (cathepsin E)
- SLC35A3 (solute carrier family 35 member A3)
- DUSP7 (dual specificity phosphatase 7)
- ASB4 (ankyrin repeat and SOCS box containing 4)
- PMPCA (peptidase, mitochondrial processing subunit alpha)
- EPS8 (EGFR pathway substrate 8, signaling adaptor)
- SIGLEC8 (sialic acid binding Ig like lectin 8)
- BBS4 (Bardet-Biedl syndrome 4)
- NTRK2 (neurotrophic receptor tyrosine kinase 2)
- FGA (fibrinogen alpha chain)
- NR4A2 (nuclear receptor subfamily 4 group A member 2)
- MAPRE3 (microtubule associated protein RP/EB family member 3)
- PKLR (pyruvate kinase L/R)
- NCK2 (NCK adaptor protein 2)
- RARB (retinoic acid receptor beta)
- ARHGAP35 (Rho GTPase activating protein 35)
- PTBP2 (polypyrimidine tract binding protein 2)
- PPFIBP2 (PPFIB scaffold protein 2)
- PMP22 (peripheral myelin protein 22)
- HESX1 (HESX homeobox 1)
- NPHS1 (NPHS1 adhesion molecule, nephrin)
- COL2A1 (collagen type II alpha 1 chain)
- ETAA1 (ETAA1 activator of ATR kinase)
- NOX4 (NADPH oxidase 4)
- NRSN2 (neurensin 2)
- IGF2R (insulin like growth factor 2 receptor)
- IL16 (interleukin 16)
- ADRA1A (adrenoceptor alpha 1A)
- PRPF18 (pre-mRNA processing factor 18)
- ALOX5AP (arachidonate 5-lipoxygenase activating protein)
- IPO9 (importin 9)
- ACO2 (aconitase 2)
- TG (thyroglobulin)
- NRTN (neurturin)
- ST3GAL6 (ST3 beta-galactoside alpha-2,3-sialyltransferase 6)
- XK (X-linked Kx blood group antigen, Kell and VPS13A binding protein)
- CD4 (CD4 molecule)
- SLC27A3 (solute carrier family 27 member 3)
- PAGR1 (PAXIP1 associated glutamate rich protein 1)
- ARHGAP33 (Rho GTPase activating protein 33)
- LTF (lactotransferrin)
- DLEC1 (DLEC1 cilia and flagella associated protein)
- ESYT1 (extended synaptotagmin 1)
- KRT5 (keratin 5)
- NPHP4 (nephrocystin 4)
- ATP2B2 (ATPase plasma membrane Ca2+ transporting 2)
- NR2F6 (nuclear receptor subfamily 2 group F member 6)
- NPAS2 (neuronal PAS domain protein 2)
- LYST (lysosomal trafficking regulator)
- KCNAB1 (potassium voltage-gated channel subfamily A regulatory beta subunit 1)
- CCKBR (cholecystokinin B receptor)
- GZMK (granzyme K)
- NPBWR2 (neuropeptides B and W receptor 2)
- PLXNB2 (plexin B2)
- CD8B (CD8 subunit beta)
- PRAMEF11 (PRAME family member 11)
- ALPK1 (alpha kinase 1)
- PPIA (peptidylprolyl isomerase A)
- CALU (calumenin)
- SPIDR (scaffold protein involved in DNA repair)
- PTMA (prothymosin alpha)
- OPRPN (opiorphin prepropeptide)
- NOX1 (NADPH oxidase 1)
- ARHGAP22 (Rho GTPase activating protein 22)
- MTCL1 (microtubule crosslinking factor 1)
- DCSTAMP (dendrocyte expressed seven transmembrane protein)
- ITGB3 (integrin subunit beta 3)
- MLEC (malectin)
- ATP5F1D (ATP synthase F1 subunit delta)
- MEST (mesoderm specific transcript)
- NSDHL (NAD(P) dependent 3-beta-hydroxysteroid dehydrogenase NSDHL)
- KCNC3 (potassium voltage-gated channel subfamily C member 3)
- GNAI3 (G protein subunit alpha i3)
- NRF1 (nuclear respiratory factor 1)
- ATP6V0A1 (ATPase H+ transporting V0 subunit a1)
- PNLIPRP2 (pancreatic lipase related protein 2 (gene/pseudogene))
- EN1 (engrailed homeobox 1)
- HUS1 (HUS1 checkpoint clamp component)
- NPHS2 (NPHS2 stomatin family member, podocin)
- GABPB1 (GA binding protein transcription factor subunit beta 1)
- ARHGAP19 (Rho GTPase activating protein 19)
- IGHM (immunoglobulin heavy constant mu)
- IKZF1 (IKAROS family zinc finger 1)
- DDX27 (DEAD-box helicase 27)
- LHCGR (luteinizing hormone/choriogonadotropin receptor)
- HSPA13 (heat shock protein family A (Hsp70) member 13)
- CGA (glycoprotein hormones, alpha polypeptide)
- AIF1 (allograft inflammatory factor 1)
- KCNQ2 (potassium voltage-gated channel subfamily Q member 2)
- MPP3 (MAGUK p55 scaffold protein 3)
- COA1 (cytochrome c oxidase assembly factor 1)
- APMAP (adipocyte plasma membrane associated protein)
- KCNJ3 (potassium inwardly rectifying channel subfamily J member 3)
- BAZ2A (bromodomain adjacent to zinc finger domain 2A)
- TCP10L3 (t-complex 10 like 3 (pseudogene))
- BLOC1S1 (biogenesis of lysosomal organelles complex 1 subunit 1)

Down-regulated or lower (43):
CDHR1, BRD7, HLA-DPA1, ARF1, FEZ2, AAK1, ATXN10, DRAP1, CD81, GOLGB1, NIPSNAP1, ADA2, ANKRD12, BAMBI, CLN3, DLGAP1, SNCA, DEPDC5, RAD9A, UBE3B, GRK6, STMN1, MAMLD1, FYN, HNRNPH2,
SPEN, AP1M2, ADAP2, DAXX, BAHD1, EIF4E, CDK1, SMC3, ME2, CASKIN2, CDCP1, ARF4, NPM1, GRID2, PLSCR1, RXYLT1, CHRNG, TEDC2
